Organism: Mus musculus
Source: Enrichr library RNA-Seq Disease Gene and Drug Signatures from GEO
Set type: genes differentially expressed between conditions of a GEO RNA-seq study
Resource: http://www.ncbi.nlm.nih.gov/geo/

Up-regulated or higher (497):
Matcap1, 5031439G07Rik, Stum, Abr, AC149090, Acat1, Acat2, Acly, Actg1, Adgrl1, Agap2, Agrn, Ak1, Akap11, Akap12, Aldoa, Alg2, Amz2, Ap1s1, Ap2m1, Ap3b2, Apc2, Aplp1, Arf1, Arf3,
Arhgap33, Arhgdig, Arl6ip1, Arl6ip5, Armcx4, Arpc5, Arrdc4, Arxes2, Asic1, Atat1, Atp11b, Atp13a2, Atp1a3, Atp2b4, Atp6ap1, Atp6v0a1, Atp6v0c, Atp6v1a, Atp6v1g1, Atxn7l3b, Azin1, B230219D22Rik, B3gat1, Bhlhe22, Blcap,
Bnip3, Bri3bp, Bsg, Btbd3, Bzw2, Cacna1h, Cacnb3, Cadm3, Calb1, Calb2, Calm2, Caly, Camkv, Carhsp1, Cbx6, Ccn3, Ccnd1, Ccng1, Cct5, Cd200, Cd24a, Cd47, Cd99l2, Cdk5r1, Cdkl2,
Cdkn1a, Cds2, Celf5, Celf6, Celsr3, Chd3, Chgb, Chmp2b, Chrna4, Chrnb2, Cic, Clcn4, Clstn1, Clstn3, Cltb, Cmas, Cnih2, Cnr1, Cnrip1, Cntn2, Cplx2, Cpne7, Crmp1, Crym, Csdc2,
Csnk1e, Ctnnb1, Cxadr, Cyb561, D430019H16Rik, Dcaf7, Dctn1, Dcx, Deaf1, Dhcr7, Diras1, Disp2, Dnajb5, Dnajc5, Dnajc6, Doc2b, Dpysl4, Draxin, Dusp8, Dynll2, Dynlt1b, Dynlt1c, Dzank1, Dzip1, Eef1a1,
Eef1a2, Eef1b2, Eeig2, Efnb2, Efnb3, Efr3b, Ei24, Eid1, Eif1b, Eif4a2, Elavl3, Elavl4, Elfn2, Eml2, Enc1, Eno1, Eno1b, Eno2, Enpp5, Epb41l1, Epm2aip1, Etnk1, Fabp5, Faim2, Fam163b,
Fam171b, Fam234b, Fam8a1, Fasn, Fbxo21, Fbxo25, Fdft1, Fdps, Fgf13, Fnbp1l, Frrs1l, Fscn1, Fxyd6, G3bp2, Gabbr1, Gabra3, Gap43, Gapdh, Gda, Gdap1, Gdi1, Gfpt1, Gipr, Gls, Atp6-ps,
Gm13340, Gm14150, GM15662, GM20390, Gm29216, Pnma8c, Gm7336, Gm8797, Gnai1, Gng2, Gng3, Gnl3l, Gpc2, Gpr161, Gpr85, Gpr88, Gprasp1, Gprasp2, Gprin1, Gramd1a, Grb2, Gucy1a1, H3f3a, Hdgfl3, Hk2,
Hmgcr, Hmgcs1, Hnrnpul2, Hpcal4, Hrk, Hsbp1, Hspa12a, Idh1, Idi1, Ids, Ifngr2, Impdh1, Ina, Inpp5f, Islr2, Ivns1abp, Jpt1, Jup, Kcnq2, Kctd12, Kctd13, Kif21b, Kif5a, Kifc2, Kitl,
Klc1, L1cam, Lars2, Lasp1, Ldha, Lgalsl, Limk2, Lin7c, Lix1l, Lonrf2, Lrrc75b, Lrrn3, Lrrtm1, Lrrtm2, Lss, Ly6h, Lyrm9, Lztr1, Maged1, Map3k9, Mapk3, Mapk8, Mapre1, Marcks, Marcksl1,
Mcf2l, Mdga1, Mex3a, Mgst3, Mif, Mllt11, Mmp17, Mmp24, Morf4l2, Morn4, Mtch1, Mturn, Myl12b, Napb, Narf, Ncdn, Ndn, Ndrg4, Necap1, Nefl, Nefm, Neurod2, Neurod6, Nisch, Nnat,
Nol4l, Nptxr, Npy1r, Nrep, Nrgn, Nrip3, Nrsn1, Nsg1, Nsg2, Nt5dc3, Ntsr1, Nyap1, Ocrl, Oga, Olfm1, Oprl1, Pabpc1, Pafah1b2, Pak1, Pak6, Paqr9, Pcdh1, Pcdh19, Pcdh8, Pcdhac2,
Pcdhga8, Pdk1, Pdxk, Peg3, Pfkl, Pgam1, Pgap1, Pgk1, Pgk1-rs7, Pgm2l1, Pgrmc1, Gpi1, Pip4k2b, Pip5k1c, Pja1, Pkia, Pkm, Plcxd2, Plekhb2, Plk2, Plppr2, Plppr3, Plxna3, Plxnc1, Pnma8a,
Pnma8b, Podxl2, Ppfia4, Ppia, Ppme1, Ppp2r1a, Prdx2, Prkacb, Prkar1a, Prokr2, Prrc2b, Prrt2, Psd, Ptma, Ptms, Ptprn, Ptpru, Rab3a, Rab5b, Rab6a, Rab6b, Rangap1, Rasgrf1, Rbfox2, Rbm5,
Reep5, Rgma, Rgs17, Rgs4, Rnf112, Rnf14, Rph3a, Rpl15-ps3, Rpl19, Rpl23a-ps3, Rpl3, Rpl31, Rpl39, Rplp0, Rplp1, Rprm, Rps12-ps3, Rps27a, Rps29, Rps3, Rragb, Rtn4, Rusc2, Samd14, Sbk1,
Scamp5, Scg2, Scn3a, Scn3b, Scoc, Sdc3, Selenow, Sema4g, Serinc1, Serpini1, Sesn3, Sez6, Sez6l2, Sfxn1, Sfxn3, Sh3bgrl, Sh3bp1, Shisa7, Sla, Slc12a5, Slc17a6, Slc17a7, Slc1a1, Slc29a4, Slc2a3,
Slc39a6, Slc4a8, Slc5a3, Slc8a2, Slc9a6, Sncb, Sod2, Spock2, Spryd3, Sptbn2, Sqle, Sstr1, St6gal2, St8sia3, Stk25, Stmn1, Stmn4, Stx1b, Stx7, Stxbp1, Sub1, Sumo2, Sv2a, Syngr3, Syp,
Syt4, Syt7, Tapt1, Tbc1d14, Tbc1d16, Tbc1d24, Tbr1, Tcaf1, Thra, Thy1, Timp2, Tlcd3b, Tmcc2, Tmeff1, Tmem130, Tmem132a, Tmem145, Tmem170b, Tmem181a, Tmem35a, Tmsb10, Tmsb4x, Tmx4, Tnks, Tnpo2,
Tomm20, Tpi1, Trim32, Trim35, Tro, Tsc22d1, Tspan13, Tspyl4, Tub, Tuba1b, Tuba1c, Tubb5, Tubb2a, Tubb2b, Tubb3, Tubb4a, Txnip, Uba1, Uba52, Ube2e3, Ube2ql1, Ube3a, Ubfd1, Uchl1, Uhmk1,
Ulk1, Usp22, Vamp2, Vldlr, Vps26b, Wdr6, Wfs1, Wnt7b, Ybx1, Ypel1, Ywhab, Ywhag, Ywhah, Zdhhc2, Zdhhc21, Zfp512, Zfp57, Zfp706, Zmym3, Znrf2, Zwint, Zyg11b

Down-regulated or lower (497):
Bltp1, A2m, Aars1, Abca1, Abhd4, AC152063, Acaca, Aco2, Acox1, Acsbg1, Acsl3, Actb, Adam22, Adcy1, Add3, Adgrb3, Adgrl3, Agap1, Agpat3, Ahnak, Akap6, Akt3, Aldoc, Ank, Ank2,
Ank3, Ankrd11, Anks1b, Anxa5, Apba1, Apba2, Apc, Aplp2, Apoe, App, Aqp4, Arhgap21, Arhgef12, Arpp21, Arvcf, Asrgl1, Astn1, Atf4, Atf5, Atp1a1, Atp1a2, Atp1b1, Atp1b2, Atp2a2, Atp2b2,
Atp5f1a, Atp5f1b, Atp8a1, Atrnl1, Atxn1, Atxn10, Bcan, Birc6, Brinp1, C3, C4b, Cacna1a, Cacna1c, Cacna1e, Cacna2d1, Cacna2d3, Cadm1, Cadm2, Cadps, Calm3, Caln1, Calr, Camk1d, Camk2a, Camk2b,
Camk2d, Camk4, Canx, Capzb, Cask, Ccnd2, Cd63, Cd81, Cdc42, Cdc42bpa, Cdh13, Cdh2, Cdh8, Cdkl5, Celf2, Celf4, Chl1, Ckap5, Ckb, Clstn2, Cltc, Clu, Cnksr2, Cnn3, Cntn1,
Col1a1, Col1a2, Col3a1, Col4a1, Col4a2, Col4a5, Cpe, Cpne4, Crb2, Csf1, Csmd1, Csmd2, Cspg5, Cst3, Ctdsp2, Ctnna1, Ctnna2, Ctnnd2, Ctsb, Ctsd, Ctsl, Cyfip2, Cyria, Daam2, Dab1,
Dag1, Dazap2, Dbi, Dclk1, Ddah1, Ddr1, Ddx17, Dip2c, Dlg2, Dlg4, Dlgap1, Dner, Dnm3, Dock3, Dpp10, Dpp6, Dpysl3, Dpysl5, Dst, Dtna, Dync1h1, Ednrb, Eif1, Eif4g2, Eif4g3,
Enah, Epb41l2, Epha4, Epha5, Ephx1, Erbb4, Erbin, Erc2, Erlin2, Exoc4, Ezr, Fabp7, Fads1, Fads2, Fam107a, Fam120a, Farp1, Fat1, Fgfr1, Flna, Fmn2, Fn1, Fnbp1, Foxj1, Fry,
Fstl1, Fth1, Ftl1, Fto, Fyn, Gabbr2, Gabrb1, Gabrb3, Gad1, Gas6, Gclc, Gfap, Ghitm, Gja1, Glud1, Glul, Gnai2, Gnao1, Gnaq, Gns, Gpc4, Gphn, Gpm6a, Gpm6b, Gprc5b,
Gria1, Gria2, Grin2b, Grm5, Grm7, Gsk3b, Gstm1, Hdac9, Hecw1, Heg1, Hepacam, Herc2, Hipk1, Hivep2, Hnrnpa2b1, Hnrnph1, Hnrnpk, Hnrnpu, Hsp90b1, Hspa5, Hspa9, Huwe1, Id3, Id4, Idh2,
Igdcc4, Igf2, Igfbp2, Igfbp5, Il6st, Itgb1, Itih5, Itm2b, Itm2c, Itsn1, Jam2, Kalrn, Kcnj10, Kcnma1, Kcnq3, Kcnq5, Kidins220, Kif1a, Kif1b, Kif5c, Lamb2, Lamc1, Lamp1, Lamp2, Laptm4a,
Large1, Ldb2, Ldhb, Leng8, Lpl, Lrfn5, Lrp1, Lrp4, Lsamp, Luzp2, Lyz2, Macf1, Macrod2, Magi2, Map2, Map4k4, Mapk10, Mapt, Mef2c, Mfge8, Mgat5, Mical2, Mlc1, Mmd2, Mprip,
Msi2, Msn, mt-Atp6, mt-Atp8, mt-Co1, mt-Co2, mt-Co3, mt-Cytb, mt-Nd1, mt-Nd2, mt-Nd4, mt-Nd4l, mt-Nd5, mt-Nd6, Mt1, Mt2, Mt3, Mtss2, Mycbp2, Myh10, Myo10, Myo16, Myo5a, Myo6, Myt1l,
Nacc2, Nav1, Nav2, Nav3, Nbea, Ncald, Ncam1, Ncan, Nckap1, Ncor1, Ndrg2, Nedd4, Negr1, Nell2, Neo1, Nes, Nf1, Nfe2l1, Nfia, Nfib, Nfix, Nlgn1, Notch2, Npas3, Nrcam,
Nrxn1, Nrxn3, Nsf, Ntm, Ntrk3, Nucleolin, Nwd2, Oat, Opcml, Osbpl1a, Oxct1, Palld, Pam, Pbx1, Pbxip1, Pcdh7, Pcdh9, Pclo, Pcsk2, Pdia4, Pea15a, Phactr1, Phgdh, Phlpp1, Pink1,
Pkp4, Pla2g7, Plcb1, Plce1, Plpp3, Plxna2, Plxna4, Plxnb1, Plxnb2, Ppfia2, Ppp1cb, Ppp2r2b, Ppp3ca, Prdx1, Prdx6, Prkca, Prkcb, Prkce, Prnp, Psap, Psat1, Psd3, Ptn, Ptprd, Ptprg,
Ptprk, Ptprn2, Ptprs, Ptprt, Ptprz1, Pygb, Qki, R3hdm2, Rab31, Ralgapa1, Rap1gds1, Rbfox1, Rbfox3, Rbm39, Reln, Rfx3, Rhoa, Rims1, Robo2, Ryr2, S1pr1, S1pr3, Sash1, Satb1, Sbf2,
Scd1, Scd2, Scn8a, Sdc4, Selenop, Sema6d, Serpina3n, Serpine2, Serpinh1, Sfxn5, Shank2, Shroom3, Sirpa, Ski, Slc16a1, Slc1a2, Slc1a3, Slc25a3, Slc35f1, Slc38a1, Slc38a3, Slc3a2, Slc41a1, Slc4a4, Slc7a1,
Slc7a5, Smg1, Snd1, Snhg11, Snrpn, Son, Sorbs1, Sorbs2, Sorcs2, Sorl1, Sort1, Sox6, Sox9, Sparc, Sparcl1, Spock1, Spp1, Sptan1, Sptbn1, Sqstm1, Srgap2, Srgap3, Srrm2, Srsf5, Ssbp2,
Stau2, Sulf2, Syn2, Syt1, Syt11, Tanc2, Tcf25, Tcf4, Tenm1, Tenm2, Tenm3, Tenm4, Thbs1, Timp3, Tln2, Tmbim6, Tmem132b, Tmem178b, Tmem47, Tnc, Tnik, Tnrc18, Tns3, Trim37, Trim9,
Trio, Tspan3, Tspan7, Ttc3, Ttr, Ttyh1, Tubb4b, Ubc, Ubr4, Ubr5, Unc5d, Usp9x, Vim, Vps13d, Vsnl1, Wdfy3, Wnk1, Wwc1, Ywhae, Ywhaz, Zbtb20, Zcchc24

Gene list: Topotecan Cortical neurons 300 nM GSE43526
Study: GSE43526
